BRD-K53417444_OTSSP167_HEPG2_24_h_0.04_um
Homo sapiens, Harmonizome dataset LINCS L1000 CMAP Signatures of Differentially Expressed Genes for Small Molecules

Set type: small molecule perturbation
Association: gene-small molecule associations by differential expression of gene following small molecule perturbation
Measurement: gene expression by L1000 assay

Increased expression (87):
1060P11.3 ADD3 ANPEP APLP2 AQP9 CAPG CCL2 CD47 CDKN2C CHI3L1 CPQ CRISP3 CTSD CTSS CXCL8 DPYD DUSP4 EGR2 ELANE FBP1 FGR FOLH1 FOLR1 G0S2 GALNT12
GBP1 GNS GPX1 HLA-C HLA-DMA HLA-DMB IFI30 IFI44 IFI44L IGFBP2 IL2RG ITGBL1 KCTD12 LDHB LGALS3 LY75 LY96 MAFB MAGEB2 MAN2B1 MDFIC MICB MMP12 MNDA MSX1
MXI1 MYBL1 MYCL NLRP2 NNMT NR3C1 NRGN PGGHG PLA1A PLBD1 POLR2L POSTN PSMB9 RCAN1 RRAGD RRS1 SAMHD1 SCPEP1 SERPINE1 SH3YL1 SKAP2 SLC3A1 SLC67A1 SLC7A7 STC1
SULF1 TAP2 TLR4 TMSB15A TMT1A TNFAIP2 TSPO TXNL4B UBE2E3 VPS28 XAF1 ZBTB43

Decreased expression (61):
CPA3, AEBP1, USO1, RAB22A, KIT, GRWD1, YWHAE, SQLE, ATP1B1, CCNE2, TLE1, DNAJB6, PCLAF, TSPAN13, PCNA, TUBD1, RBP4, HMGCS1, SORBS1, PNP, HSPA8, HOPX, BEX1, ARPP19, CCNB2,
SERPINB4, CLTC, KLK6, CD24, TXLNA, CCNA2, TAGLN, SNRPB2, CEBPA, HEATR1, ANXA7, PON2, S100A7, H4C3, GINS1, IDI1, ANXA3, NXN, KLK11, CCL20, SLCO4A1, NR2F2, DNAJB1, S100P, HPGD,
H2BC8, ACD, GLRX, PSMG1, PLP1, CALML5, RAE1, SCD, FGG, SPRR1B, DCN
